Organism: Mus musculus
Source: Enrichr library SysMyo Muscle Gene Sets
Set type: genes differentially expressed in disease samples or models against controls
Resource: http://sys-myo.rhcloud.com/

Down-regulated or lower (187):
9930012K11Rik, Abr, Adam17, Adar, Adrb2, Aifm1, Ajuba, Aldh1l2, Ampd3, Anp32e, Arhgef39, Armcx1, Arrdc3, Arxes2, Atosa, B4galt6, Bbs1, Calu, Casp2, Cbx2, Ccnf, Cdk18, Cebpb, Cep120, Cep55,
Cflar, Chd2, Chd9, Cpe, Cpt1c, Csrnp2, Dcaf12, Ddit4, Ddx17, Dmrt2, Dpysl3, Dync1h1, E2f5, E2f6, Edem2, Ell2, Epb41, Ets1, Exo5, Fam110a, Fam117a, Farp1, Fbxl4, Flnc, Frs2,
Fzd2, G2e3, Ggta1, Glul, Gm26532, Gpr155, Gpt2, Hapstr1, Haspin, Hdac2, Hey1, Hnrnpm, Hnrnpul2, Hoxa9, Id1, Irf2bpl, Irx5, Itpripl2, Iws1, Kcne4, Kif21a, Klf10, Klhl20, Klhl42, L2hgdh,
Lgmn, Lpp, Lrp6, Lrrc8b, Map3k14, Map7d1, Marveld1, Mbtps1, Mex3a, Mex3c, Minpp1, Mlec, Mob1a, Msl2, Myf5, Myh10, Mylip, N4bp1, Nab1, Neurl4, Nfkbia, Nfya, Numbl, Nup153, Ogt,
Peg3, Phf13, Phf23, Pik3ip1, Pisd-ps1, Plxnb2, Ppp1r12c, Prkci, Pwwp3a, R3hdm4, Rab8b, Rad1, Rassf1, Rbak, Rcan3, Rhobtb1, Rmnd5a, Rsrp1, Sdhaf1, Sertad3, Sesn1, Sesn3, Skp2, Slc18b1, Slc19a2,
Slc25a37, Smad6, Smap2, Snai1, Snai2, Snd1, Socs3, Sp3, Spdl1, Spop, Srsf9, Stk25, Stx16, Supt16, Taf2, Taf4, Tcaim, Tiparp, Tmem131, Tnpo1, Tnrc6b, Top3b, Tor4a, Trim39, Trrap,
Tsc22d3, Tspan3, Tubb5, Txnip, Ube2h, Ube4b, Ubtf, Ugcg, Uhrf1, Usf3, Usp21, Usp33, Usp42, Vcan, Wdr82, Ythdc1, Ywhaz, Zbtb8a, Zcchc24, Zfand4, Zfhx4, Zfp217, Zfp280c, Zfp324, Zfp326,
Zfp334, Zfp36l1, Zfp46, Zfp512, Zfp740, Zfp94, Zfyve1, Zim1, Zkscan3, Zmat3, Zmym1, Znfx1

Set: MGS1012 Murine C2C12 myotube 1h diff v 0h diff GSE16992
Study: GSE16992
